Organism: Homo sapiens
Source: Harmonizome dataset CM4AI KOLF21J CRISPRi Gene Perturbation Atlas
Set type: gene perturbation
Association: gene-gene perturbation associations by differential expression of gene A following perturbation of gene B
Measurement: gene expression by RNA-seq

Increased expression (284):
CPED1, TRIM15, TNNI1, CAPNS2, HES4, CASP4, ZBTB47, C8orf48, OSR2, CCL5, GJB4, GJB3, DAPP1, HCRTR1, SPINK4, CYP2A13, TBX20, TMPRSS11F, HLX, HRH1, CD5, CFAP74, TMEM225, SLC5A9, NPAP1,
TREM2, MS4A4E, MS4A4A, CORT, PAX7, BMP8B, TBATA, SLC37A2, PTGS2, MYO1A, GALR3, C2orf78, RNF39, OIT3, CFAP54, GAD1, OR6J1, FGF3, TREML4, MRO, HBZ, OPRL1, SIRT4, GPR21, ADAD2,
HAS1, SLC28A2, UMODL1, FABP12, OCSTAMP, OR2A42, SHD, LRRC61, SPDEF, FAM90A11, PROP1, BEND2, CMA1, TRAPPC3L, ELOVL3, FRG2C, FMO3, C9orf43, MYZAP, TMPRSS3, LOC124903317, MYL10, ROPN1L, UNC93A, KY,
SPMIP9, STRIT1, SMIM31, MUCL3, CFAP206, MPIG6B, TAFA3, TRARG1, CCDC198, SMIM38, PMIS2, TLE7, FAM228A, HTR3E, ARL14EPL, SCRT2, C10orf67, MEOX1, OLAH, SCN10A, NXPE1, SNX20, DMP1, GGT6, MTNR1B,
FOXD1, ATP13A5, NHLRC4, TLR1, TBX3, TUBA4B, LGSN, OR10AG1, ALG10B, MTMR11, ATP2B3, OVOL1, S100G, GJD2, PIWIL1, KCNT1, PRRT1, PTTG2, NUTM2D, P2RX1, CNBD1, MFSD6L, GRIN3A, HRCT1, PPP1R14D,
A3GALT2, PALMD, LHX2, CEACAM16, HSPB9, PDZRN4, PLGLB2, MC5R, ANKRD33, TMIGD2, PAG1, MAPK15, SPATA9, IGF2, CALML6, OR2F1, CCL25, TMEM132D, FAM163A, KLHL41, CAMK2B, FAM177B, FAM209A, POU2AF1, MAB21L1,
SLC6A12, CPA3, RTBDN, HOGA1, ENTPD3, KCNK4, LYL1, MR1, ZNF703, P2RY13, ZNF541, AMIGO1, TESPA1, DRD1, CLEC4D, THEM5, CHRDL2, SERPINC1, IL33, GPRC5D, ANGPTL5, SLC38A11, PFN4, ADAM29, LYPD5,
ZNF396, VWC2L, KIF19, ITGAD, UPK1B, NFE2, STRC, R3HDML, CNGB1, WNT4, RIN1, RIBC1, ATP6V0D2, PARP15, SPHKAP, PTCRA, RBM24, ACSBG2, OR11G2, SCNN1B, FGF16, PATE2, DEFB134, PLAC8, GPR68,
CLEC4A, PENK, SLC26A6, ING1, SULT1A3, ZNF280B, KIF3B, CCNF, MBD3, ZDHHC21, POLR1C, PISD, ROBO2, BIRC6, FBXO25, TRAPPC2B, AMBRA1, PLSCR2, SLC16A4, MEF2B, TMEM127, SNX33, CCDC192, MTMR10, PLCL1,
ZC2HC1B, SLC13A5, PCED1B, PARD3, DNM3, FAM171A1, DNAJB6, LAMC3, XPO5, RPS6KA1, CEP70, TIMM50, HSPA1B, FKRP, CEP97, SLC6A11, KATNB1, AFMID, SPP1, CCNJ, ABCD1, MIPOL1, MYL5, DCST2, C1orf167,
IFI27, DEGS2, SLC7A14, DPP10, CREG2, SPTBN5, AQP5, PIWIL4, FAM167B, GALNS, PCNA, ANAPC7, ARMC3, MAP3K1, FAAP100, ANAPC16, MRPL58, POFUT1, DTX2, TLE1, EMC9, CNTRL, LIFR, SARAF, STAT4,
CALD1, WWC3, CYB5R3, WWOX, DUSP7, RFX1, ZNHIT1, TAFA1, IQGAP1

Decreased expression (125):
- C1QTNF12 (C1q and TNF related 12)
- LRRC55 (leucine rich repeat containing 55)
- KCNJ11 (potassium inwardly rectifying channel subfamily J member 11)
- ANKRD42-DT (ANKRD42 divergent transcript)
- SHC2 (SHC adaptor protein 2)
- PTAFR (platelet activating factor receptor)
- RASSF10 (Ras association domain family member 10)
- WNT3A (Wnt family member 3A)
- CD160 (CD160 molecule)
- CD200R1L (CD200 receptor 1 like)
- GDNF (glial cell derived neurotrophic factor)
- SFXN3 (sideroflexin 3)
- KCNMB1 (potassium calcium-activated channel subfamily M regulatory beta subunit 1)
- C9orf153 (chromosome 9 open reading frame 153)
- HMX2 (H6 family homeobox 2)
- PTGER3 (prostaglandin E receptor 3)
- CFAP53 (cilia and flagella associated protein 53)
- B3GALT2 (beta-1,3-galactosyltransferase 2)
- VAMP1 (vesicle associated membrane protein 1)
- DKK2 (dickkopf Wnt signaling pathway inhibitor 2)
- EPOP (elongin BC and polycomb repressive complex 2 associated protein)
- PADI3 (peptidyl arginine deiminase 3)
- PCDHGB1 (protocadherin gamma subfamily B, 1)
- SRRM5 (serine/arginine repetitive matrix 5)
- MCHR1 (melanin concentrating hormone receptor 1)
- ZNF843 (zinc finger protein 843)
- A2M (alpha-2-macroglobulin)
- ADAM12 (ADAM metallopeptidase domain 12)
- GPR83 (G protein-coupled receptor 83)
- LSMEM1 (leucine rich single-pass membrane protein 1)
- ZNF524 (zinc finger protein 524)
- RASA4 (RAS p21 protein activator 4)
- TM4SF19 (transmembrane 4 L six family member 19)
- KCNG2 (potassium voltage-gated channel modifier subfamily G member 2)
- RRH (retinal pigment epithelium-derived rhodopsin homolog)
- UNC5CL (unc-5 family C-terminal like)
- SLC26A8 (solute carrier family 26 member 8)
- SOWAHD (sosondowah ankyrin repeat domain family member D)
- ZNF517 (zinc finger protein 517)
- NCAN (neurocan)
- TMIE (transmembrane inner ear)
- LRRC26 (leucine rich repeat containing 26)
- FCGR2A (Fc gamma receptor IIa)
- TMEM255A (transmembrane protein 255A)
- KCNA3 (potassium voltage-gated channel subfamily A member 3)
- ARHGAP25 (Rho GTPase activating protein 25)
- SPIRE2 (spire type actin nucleation factor 2)
- FBLN5 (fibulin 5)
- DORIP1 (dopamine receptor interacting protein 1)
- ANKUB1 (ankyrin repeat and ubiquitin domain containing 1)
- TOMM20 (translocase of outer mitochondrial membrane 20)
- TAX1BP1 (Tax1 binding protein 1)
- DENND1C (DENN domain containing 1C)
- KCNE5 (potassium voltage-gated channel subfamily E regulatory subunit 5)
- WDR76 (WD repeat domain 76)
- MAP7D2 (MAP7 domain containing 2)
- ZBED5 (zinc finger BED-type containing 5)
- CIMAP3 (ciliary microtubule associated protein 3)
- TRIM68 (tripartite motif containing 68)
- POU2AF3 (POU class 2 homeobox associating factor 3)
- LRTM1 (leucine rich repeat transmembrane protein 1)
- MANEAL (mannosidase endo-alpha like)
- MAN2A2 (mannosidase alpha class 2A member 2)
- FOXJ3 (forkhead box J3)
- C1QTNF4 (C1q and TNF related 4)
- MAP1LC3B (microtubule associated protein 1 light chain 3 beta)
- NUDT11 (nudix hydrolase 11)
- DYNC2H1 (dynein cytoplasmic 2 heavy chain 1)
- ANO7 (anoctamin 7)
- ATF7IP2 (activating transcription factor 7 interacting protein 2)
- CENPC (centromere protein C)
- KLHL24 (kelch like family member 24)
- TAF9 (TATA-box binding protein associated factor 9)
- ZFYVE1 (zinc finger FYVE-type containing 1)
- TFB2M (transcription factor B2, mitochondrial)
- DIP2A (DIP2 acetate--CoA ligase A)
- TARS3 (threonyl-tRNA synthetase 3)
- PRIMA1 (proline rich membrane anchor 1)
- RAB6B (RAB6B, member RAS oncogene family)
- RNF212 (ring finger protein 212)
- TXNRD1 (thioredoxin reductase 1)
- THBS3 (thrombospondin 3)
- ATP2A2 (ATPase sarcoplasmic/endoplasmic reticulum Ca2+ transporting 2)
- RHPN1 (rhophilin Rho GTPase binding protein 1)
- C1orf202 (chromosome 1 open reading frame 202)
- NGFR (nerve growth factor receptor)
- IRF7 (interferon regulatory factor 7)
- FOSL2 (FOS like 2, AP-1 transcription factor subunit)
- SLC7A8 (solute carrier family 7 member 8)
- DYDC2 (DPY30 domain containing 2)
- TNFAIP8L2-SCNM1 (TNFAIP8L2-SCNM1 readthrough)
- BTBD17 (BTB domain containing 17)
- MLST8 (MTOR associated protein MLST8)
- ABCB5 (ATP binding cassette subfamily B member 5)
- SMPD2 (sphingomyelin phosphodiesterase 2)
- CFAP144 (cilia and flagella associated protein 144)
- PLCL2 (phospholipase C like 2)
- HENMT1 (HEN methyltransferase 1)
- GARIN5A (golgi associated RAB2 interactor 5A)
- RCCD1 (RCC1 domain containing 1)
- MBOAT1 (membrane bound glycerophospholipid O-acyltransferase 1)
- MRE11 (MRE11 double strand break repair nuclease)
- CUL7 (cullin 7)
- TAOK1 (TAO kinase 1)
- NDUFAF4 (NADH:ubiquinone oxidoreductase complex assembly factor 4)
- RRM1 (ribonucleotide reductase catalytic subunit M1)
- FGFR1 (fibroblast growth factor receptor 1)
- ANO5 (anoctamin 5)
- HOMEZ (homeobox and leucine zipper encoding)
- LZTFL1 (leucine zipper transcription factor like 1)
- RBCK1 (RANBP2-type and C3HC4-type zinc finger containing 1)
- VDAC1 (voltage dependent anion channel 1)
- PLOD2 (procollagen-lysine,2-oxoglutarate 5-dioxygenase 2)
- KIAA1191 (KIAA1191)
- RNFT1 (ring finger protein, transmembrane 1)
- MFNG (MFNG O-fucosylpeptide 3-beta-N-acetylglucosaminyltransferase)
- PBDC1 (polysaccharide biosynthesis domain containing 1)
- YIPF1 (Yip1 domain family member 1)
- SLC10A3 (solute carrier family 10 member 3)
- OAT (ornithine aminotransferase)
- H1-1 (H1.1 linker histone, cluster member)
- PUS10 (pseudouridine synthase 10)
- SSU72 (SSU72 homolog, RNA polymerase II CTD phosphatase)
- SH2D2A (SH2 domain containing 2A)
- HEPH (hephaestin)

Gene set: GPR20
G protein-coupled receptor 20.  (NCBI Entrez Gene Database, 2843)
